AC-21-PO16_0.1uM
Homo sapiens, Harmonizome dataset NIBR DRUG-seq U2OS MoA Box Gene Expression Profiles

Dose=0.1uM, (6-Oxo-[1]benzofuro[3,2-c]chromen-9-yl) sulfamate (Novartis, 44385311)

Link: https://pubchem.ncbi.nlm.nih.gov/compound/44385311
Set type: drug perturbation
Association: gene-drug perturbation associations by differential expression of gene following drug perturbation
Measurement: gene expression by RNA-seq

Increased expression (30):
- COX8A (cytochrome c oxidase subunit 8A)
- ATOX1 (antioxidant 1 copper chaperone)
- RPS14 (ribosomal protein S14)
- RPS29 (ribosomal protein S29)
- RPL38 (ribosomal protein L38)
- RPL18A (ribosomal protein L18a)
- MYL6 (myosin light chain 6)
- RPL18 (ribosomal protein L18)
- COMMD4 (COMM domain containing 4)
- RPS15 (ribosomal protein S15)
- COX6B1 (cytochrome c oxidase subunit 6B1)
- NDUFA9 (NADH:ubiquinone oxidoreductase subunit A9)
- LAMTOR4 (late endosomal/lysosomal adaptor, MAPK and MTOR activator 4)
- POLR2L (RNA polymerase II, I and III subunit L)
- POLR2E (RNA polymerase II, I and III subunit E)
- SNRPB (small nuclear ribonucleoprotein polypeptides B and B1)
- CCT7 (chaperonin containing TCP1 subunit 7)
- ALKBH7 (alkB homolog 7, RNA demethylase)
- RPS27 (ribosomal protein S27)
- ROMO1 (reactive oxygen species modulator 1)
- CD59 (CD59 molecule (CD59 blood group))
- MLF2 (myeloid leukemia factor 2)
- BOLA2B (bolA family member 2B)
- NDUFB10 (NADH:ubiquinone oxidoreductase subunit B10)
- RPL37A (ribosomal protein L37a)
- RPS5 (ribosomal protein S5)
- PHPT1 (phosphohistidine phosphatase 1)
- EIF5AL1 (eukaryotic translation initiation factor 5A like 1)
- NDUFA3 (NADH:ubiquinone oxidoreductase subunit A3)
- BUD31 (BUD31 spliceosome associated protein)

Decreased expression (3):
- SAV1 (salvador family WW domain containing protein 1)
- IL10RB (interleukin 10 receptor subunit beta)
- STOM (stomatin)
